Organism: Homo sapiens
Source: Harmonizome dataset Tahoe Therapeutics Tahoe 100M Perturbation Atlas
Set type: drug perturbation
Association: gene-drug perturbation associations by differential expression of gene following drug perturbation
Measurement: gene expression by RNA-seq

Increased expression (100):
EEF1A1, TBC1D12, UPP1, ANXA5, NID1, HSP90AB1, TANC1, PCCA, FLNA, HDLBP, MYO10, HBP1, TFRC, ECPAS, POLA1, NUP155, FLII, UGGT1, FAR1, TMED2, HYOU1, NCKAP1, PCDH18, ATP11B, TNKS,
RNF10, CCNYL1, TCF20, EIF2AK3, H1-4, EIF4B, MARK2, CLDND1, GALNT11, CDK17, RAPH1, OGT, SPOPL, SLC2A3, CIP2A, WDR1, EXTL3, OSBPL9, TOB2, CCPG1, PRPF8, HDAC3, AKIRIN1, RAB8B, NUDCD3,
INCENP, AGO1, UBA1, KDM1A, RALGAPB, GANAB, DYNC1H1, UAP1, TMEM248, CDC42, TRIM33, LSM8, TPST1, CRISPLD1, SFT2D2, STX16, CMTM4, PAIP1, SERGEF, UBE2A, GOLPH3, NIBAN1, LGR4, PHC3, LEMD3,
URB1, EXOSC8, COPG1, GNPTAB, BNC2, TNIK, MYH9, PPM1D, SNX2, ACVR2A, STRN, CLPTM1, APBB2, LRMDA, SIN3A, LDHD, FLCN, SF3A1, DTL, NARS2, DSPP, LMTK2, TNPO1, HNRNPR, ASNS

Decreased expression (100):
ERBB4, VIM, TMSB10, COL11A1, IMMP2L, GPC3, PTMA, CDH10, HSPA5, TRIO, PCDH9, CDH6, CADM2, BACH2, PGAP1, HSP90AA1, HCN1, HSP90B1, PABPC1, ADGRL2, CTNNA2, RPS8, ADGRL3, RPL23, RPL37A,
RBMS3, NUCKS1, RPS6, TOP2A, ZC3HAV1, GNAS, RPLP1, GAPDH, PEG10, TMSB4X, COL5A2, ARL6IP1, PHIP, ACTG1, JMJD1C, NCAM2, RPL35A, SPAG9, LRRC4C, MDK, RPL9, PLPP1, KPNB1, MAP4, NFKBIA,
FNDC3B, HSPD1, COL1A2, NACA, HMGB1, ADGRV1, GALNTL6, CENPF, NRG1, PSMA7, PPP1R12A, ROBO1, MARCKS, BMPR2, TRPS1, RPS16, NIPBL, RPS12, RERE, SNX6, SEMA3C, METAP2, MKI67, PFN1, HNRNPU,
ANXA2, RPS19, RPS3, MRPS30, RPL34, PTK2, CNRIP1, LHFPL6, TAS2R14, FBXO11, ENAH, RPL37, ATRX, FTL, HS3ST5, RAD51B, RPL12, NOP58, ADAM9, RPL11, SLIT2, RPL5, NCOR1, UBE2K, B2M

Set: Bisoprolol (hemifumarate)_NCI-H661
Bisoprolol (hemifumarate) perturbation in NCI-H661 cell line (Tahoe Therapeutics)
